Organism: Homo sapiens
Source: Harmonizome dataset Tahoe Therapeutics Tahoe 100M Perturbation Atlas
Set type: drug perturbation
Association: gene-drug perturbation associations by differential expression of gene following drug perturbation
Measurement: gene expression by RNA-seq

Increased expression (100):
NFAT5, MGAT5, B4GALT5, ITPR2, CD46, AOPEP, ARHGEF12, GBE1, PTPN14, DCBLD2, BCL2L1, NCEH1, KDM6A, TNS3, HUWE1, ACTN4, YAP1, HIVEP2, TGM2, SMAD3, LRCH1, ABHD2, RASSF6, OGT, CEMIP2,
SMURF2, SAMD4A, RNF43, SLC2A1, TNS4, SEPTIN9, SPRED2, RICTOR, KDM7A, ADAM17, ROBO1, AVL9, ETNK1, JAG1, VMP1, MINK1, PRKAA2, EEF2, KLF12, EPHA2, FHIP1A, PHC3, ARGLU1, CTDSPL, CDCP1,
ANO6, NCKAP1, SPRED1, MAN1A1, TAB2, CYTH3, SNTB1, EEPD1, TGFBR2, PRPF8, FYN, SNX13, HSD17B12, PTBP2, SLC35F5, PCM1, FLNA, MED13L, HSPA8, USP47, USP9X, MALT1, HPCAL1, NDUFV2, MACF1,
ITPR3, VGLL4, EEF1A1, ZNF654, CAPRIN1, SCNN1A, SREK1, STK38L, ITPRID2, LRP6, ITGB5, RPRD1B, ATXN1, LENG8, AFAP1L2, DDX6, PRELID2, HELZ, DSPP, SESN3, SFPQ, MYC, TJP1, ARHGAP32, LAMA5

Decreased expression (100):
PTMA, HSP90B1, TMSB10, RPS6, HSPA5, TPT1, AKAP12, CDH13, GAPDH, EZR, CANX, RPL35A, VIM, RPS8, ANXA2, PABPC1, RPS3, KRT18, RPL26, HSP90AA1, HSPD1, RPLP1, RPS19, EIF1, RPS24,
HSP90AB1, RPL23, ENO1, TMSB4X, RPL19, CDK6, RPS27A, RPL12, TPM4, RPL11, IARS1, RPL31, RPS13, ACTG1, S100A10, RPS25, RACK1, P4HB, ZBTB20, RPL5, MORF4L2, KPNB1, GOLGA4, SLC38A1, HNRNPA2B1,
YWHAB, RPL37A, NAP1L1, NPM1, CCND1, EMP1, RPL34, GMDS, RPL37, RPS21, SYT1, RPL27A, AGAP1, RPS12, S100A6, RPS16, HMGB1, FTL, RPL36A, RPS4X, RPL32, RPL13A, RPLP0, GFPT1, AHNAK,
NUCKS1, RBM39, VCL, GNAS, RPS14, RPL18, CALR, CALM2, LDHA, RPL8, RPS11, RPL38, RPLP2, EIF5B, RABGEF1, ARL6IP1, RPL9, TAF1D, RPS23, RUNX1, PIBF1, RPL36, PERP, DDX17, EIF4A1

Gene list: Omeprazole (sodium)_SW480
Omeprazole (sodium) perturbation in SW480 cell line (Tahoe Therapeutics)
